Organism: Homo sapiens
Source: Enrichr library LINCS L1000 Chem Pert Consensus Sigs
Set type: genes differentially expressed after treatment with a drug or compound
Resource: https://maayanlab.cloud/sigcom-lincs/#/Download

Up-regulated or higher (242):
ABCA1, ADAMTS5, ADGRF5, ADGRL2, AKR1B1, AKR1B10, ALB, ANKRD28, ANKS1A, ANOS1, ANXA3, AOPEP, AQP1, AQP3, ARL5A, ASF1A, ATP8B1, BST2, C1QA, C1QB, C7, CAT, CCL21, CCNB1, CCNG2,
CD320, CDYL, CEACAM6, CHN1, CHST15, CKS1B, CLC, CLCA4, CLIC2, CLIC3, CLIC5, COG7, COLEC11, COMMD10, COX7B, CPE, CRYBG3, CSTA, CTNND1, CXCL12, CYBA, CYC1, CYP4B1, DAAM1, DAB2,
DCK, DCN, DDX10, DEFB1, DLGAP5, DLK1, DMD, DNAJA3, DNAJC12, DNASE1L3, DSP, EDNRA, F2RL1, FABP1, FASTKD3, FAT4, FBXL12, FBXO21, FCN3, FGF13, FGFR2, FGFR3, FLNB, FLRT2, FOLR1,
FRZB, FST, FXYD3, GABRE, GAS1, GAS2, GDPD3, GPD1L, GPER1, GPM6A, GPX3, GRWD1, GTF2I, HACD3, HSD17B2, IFI27, IFI44L, IFIT1, IFRD2, IGF1, IGFBP1, ISG15, ITGA6, ITIH5, ITM2C,
JCHAIN, JUP, KAT6B, KAZN, KIF20A, KLK10, KLK11, KLK8, KRT14, KRT16, KRT6A, LGALS3BP, LGR4, LIMCH1, LMO4, LUM, LYPD3, LYZ, MAEA, MAMLD1, MAN1C1, MAN2A1, MATN2, MEIS1, MFAP4,
MN1, MRPL15, MRPS18B, MRTFB, MT1F, MT1M, MTX2, MX2, MYLK, NAAA, NEFH, NFATC3, NIF3L1, NLGN4X, NR2F1, NR2F2, NREP, OAS1, OAS2, OASL, OGT, OXTR, P2RY14, PBX1, PCK1,
PCSK6, PDE10A, PDGFRA, PDLIM1, PEG3, PEX2, PI3, PIP4K2B, PITX1, PLA2G2A, PLAC8, PLK1, PLXNB2, PODXL, POF1B, POLD4, PPP3CA, PQBP1, PRDX4, PRSS21, PTPN13, PUDP, QPRT, RASA4, RBM47,
REC8, RELN, RIOX2, RPS5, RSL1D1, RTN2, S100A14, S100A7, S100A9, S100P, SAMD9, SCGB1D2, SCNN1B, SCUBE2, SELENBP1, SELENOP, SEMA3C, SGCE, SLC24A3, SLC25A46, SLC35E2B, SLC38A1, SLC44A4, SOSTDC1, SOWAHC,
SPARCL1, SPON1, SPRR1A, SPRR1B, SSR4, STAR, STXBP2, SUCLA2, SULT1A1, TCF21, TCF4, TCL1A, TFAP2C, THOC2, TIMM17B, TIMP3, TMEM100, TMEM131L, TMEM45A, TMSB15A, TMT1A, TNFSF10, TNNT1, TNS3, TPM4,
TRAM2, TRIB1, TRIM29, TRPS1, TSEN2, TSPAN13, TXNIP, UXT, VAMP8, VPS72, VSIG4, WASHC4, WNT5A, WT1, XAF1, ZMIZ1, ZNF185

Down-regulated or lower (247):
ABHD4, ACSL1, ADAM9, ADNP2, AKAP12, ALCAM, ALDH1A1, ALDH3A1, AMACR, AMDHD2, ANXA5, APMAP, APOD, ARHGAP26, ASPN, ASRGL1, ATF3, ATP6V0E2, ATP6V1B2, BAG3, BCL2A1, BEX1, BEX3, BLVRA, BTG2,
CAMK2B, CAPN6, CAVIN3, CCKBR, CD2, CD200, CD83, CD99, CDC42EP3, CDH3, CDK2, CDK5R1, CDKN1A, CEBPB, CES1, CHAC1, CHGB, CHP1, CNN3, COL18A1, CRAT, CREM, CRYBG1, CRYM, CTNNA2,
CTSZ, CXCL5, CXCL8, CYB5R2, CYP27A1, DDAH1, DDIT3, DDIT4, DDX3Y, DNAJB1, DNAJB4, DNTT, DUSP2, DUSP5, ECHDC2, EDEM1, EIF1AY, EIF5A, ELOVL5, EMP1, ENO2, EOGT, EPS8, ESM1, F12,
FADS1, FAM131A, FASN, FBXW7, FCER1G, FGR, FHL2, FOSL2, G0S2, G6PD, GADD45B, GALNT11, GBE1, GCH1, GDF15, GEM, GGCT, GNAQ, GNG10, GSAP, GSDME, HERPUD1, HGSNAT, HILPDA, HLA-A,
HLA-B, HMGCS1, HOXC10, HS3ST2, HSPA1A, HSPA2, HSPA6, ID2, IDH2, IER3, IER5, IGF2R, INHBA, IPO13, ITGB2, IVNS1ABP, JUN, JUND, KCNJ15, KCNJ16, KCNJ2, KDM5D, KIAA0930, LARP6, LCK,
LEF1, LGALS1, LGMN, LGR5, LPGAT1, LPXN, LTA4H, LTB, LYN, M6PR, MAP4K4, MICAL2, MMP12, MMP7, MMP9, MSX1, MYBL1, NAMPT, NETO2, NFKBIA, NFKBIE, NINJ1, NQO2, NRIP3, NRN1,
NUDT11, OLFM4, PACSIN3, PDZK1, PHYH, PIR, PITPNC1, PLA1A, PLAAT3, PLAU, PLAUR, PLIN2, PMAIP1, POLG2, PPP1R15A, PPP1R1A, PRAME, PRKCQ, PRPF4, PRR7, PSMB9, PTGS2, PTPN6, PTPRE, PXN,
QPCT, RAB29, RAB38, RASGRP1, RCAN1, REG1A, REG3A, RETREG1, RFNG, RGS10, RGS2, RHOB, RIN3, RNF130, RNH1, RORA, RTN3, S100A10, SALL1, SAT1, SCD, SCG2, SERPINA1, SERPINB9, SFRP4,
SIRPA, SLC2A3, SLC47A1, SLC5A6, SLC7A11, SLC7A7, SLCO4C1, SMCO4, SMURF2, SNAP25, SNX10, SNX7, SORBS2, SORD, SPOCK1, SPRY2, SRC, SWAP70, TAP1, TCEAL9, TFAP2A, TFPI2, THAP10, TKT, TM6SF1,
TMEM158, TMEM176B, TNFAIP3, TNFAIP6, TNFAIP8, TP53I3, TRIP6, TSPYL2, TSPYL5, TUBA1A, TUBB2A, TXNRD1, UCHL1, USP9Y, VWA5A, WFDC2, WSB2, XCL1, ZBTB18, ZBTB38, ZNF331, ZW10

Set: Copanlisib
